# LJP005 PC3 24H-NVP-AUY922-0.12

Organism: Homo sapiens
Source: Enrichr library LINCS L1000 Chem Pert
Set type: genes differentially expressed after treatment with a drug or compound
Resource: https://clue.io/

Up-regulated or higher (86):
- ERG (ETS transcription factor ERG)
- SELE (selectin E)
- RPS21 (ribosomal protein S21)
- HLA-DRB1 (major histocompatibility complex, class II, DR beta 1)
- HSPA1A (heat shock protein family A (Hsp70) member 1A)
- BAZ2B (bromodomain adjacent to zinc finger domain 2B)
- CD200 (CD200 molecule)
- CNOT4 (CCR4-NOT transcription complex subunit 4)
- LGALS8 (galectin 8)
- MEF2C (myocyte enhancer factor 2C)
- TNNT1 (troponin T1, slow skeletal type)
- HOXB2 (homeobox B2)
- SOD2 (superoxide dismutase 2)
- IFRD1 (interferon related developmental regulator 1)
- HSPA6 (heat shock protein family A (Hsp70) member 6)
- CD74 (CD74 molecule)
- SIK1 (salt inducible kinase 1)
- TPBG (trophoblast glycoprotein)
- SMNDC1 (survival motor neuron domain containing 1)
- PTPRC (protein tyrosine phosphatase receptor type C)
- P4HA2 (prolyl 4-hydroxylase subunit alpha 2)
- TLE4 (TLE family member 4, transcriptional corepressor)
- PLAGL1 (PLAG1 like zinc finger 1)
- HLA-DPA1 (major histocompatibility complex, class II, DP alpha 1)
- CCNB1IP1 (cyclin B1 interacting protein 1)
- C1QA (complement C1q A chain)
- LAPTM5 (lysosomal protein transmembrane 5)
- CD55 (CD55 molecule (Cromer blood group))
- DDIT4 (DNA damage inducible transcript 4)
- C1QB (complement C1q B chain)
- STOM (stomatin)
- QPRT (quinolinate phosphoribosyltransferase)
- DNAJA1 (DnaJ heat shock protein family (Hsp40) member A1)
- AFF1 (ALF transcription elongation factor 1)
- DUSP1 (dual specificity phosphatase 1)
- SERPINH1 (serpin family H member 1)
- RND3 (Rho family GTPase 3)
- CSNK1E (casein kinase 1 epsilon)
- TCF4 (transcription factor 4)
- BAG3 (BAG cochaperone 3)
- NXN (nucleoredoxin)
- SLC39A14 (solute carrier family 39 member 14)
- LPIN1 (lipin 1)
- TSKU (tsukushi, small leucine rich proteoglycan)
- SCYL3 (SCY1 like pseudokinase 3)
- PDE4D (phosphodiesterase 4D)
- RETREG1 (reticulophagy regulator 1)
- DNAJB1 (DnaJ heat shock protein family (Hsp40) member B1)
- EFCAB14 (EF-hand calcium binding domain 14)
- CLIC5 (CLIC family member 5)
- EFEMP1 (EGF-like fibulin extracellular matrix protein 1)
- RBP4 (retinol binding protein 4)
- CDK7 (cyclin dependent kinase 7)
- GLUL (glutamate-ammonia ligase)
- JADE2 (jade family PHD finger 2)
- SEC24B (SEC24 homolog B, COPII component)
- AUTS2 (activator of transcription and developmental regulator AUTS2)
- ADGRG2 (adhesion G protein-coupled receptor G2)
- RSL1D1 (ribosomal L1 domain containing 1)
- HLA-E (major histocompatibility complex, class I, E)
- RAPGEF2 (Rap guanine nucleotide exchange factor 2)
- NR4A2 (nuclear receptor subfamily 4 group A member 2)
- AVPI1 (arginine vasopressin induced 1)
- TSPAN13 (tetraspanin 13)
- NEU1 (neuraminidase 1)
- CREB3L2 (cAMP responsive element binding protein 3 like 2)
- MT1F (metallothionein 1F)
- IGFBP5 (insulin like growth factor binding protein 5)
- HLA-DRA (major histocompatibility complex, class II, DR alpha)
- CTH (cystathionine gamma-lyase)
- UGCG (UDP-glucose ceramide glucosyltransferase)
- NPTX2 (neuronal pentraxin 2)
- P3H2 (prolyl 3-hydroxylase 2)
- ICAM1 (intercellular adhesion molecule 1)
- ATG12 (autophagy related 12)
- HSP90AB1 (heat shock protein 90 alpha family class B member 1)
- SELENOP (selenoprotein P)
- CEMIP2 (cell migration inducing hyaluronidase 2)
- SRGN (serglycin)
- NNMT (nicotinamide N-methyltransferase)
- LEF1 (lymphoid enhancer binding factor 1)
- FUCA1 (alpha-L-fucosidase 1)
- DNAJC6 (DnaJ heat shock protein family (Hsp40) member C6)
- DDX3X (DEAD-box helicase 3 X-linked)
- PPP1R15A (protein phosphatase 1 regulatory subunit 15A)
- HSPH1 (heat shock protein family H (Hsp110) member 1)

Down-regulated or lower (93):
ADD3, ADH1B, AK4, AKR1B10, ALDH1A3, ALOX5, AMDHD2, AMIGO2, APPBP2, BNIP3, BTG1, CALM1, CCDC85B, CCNE2, CCP110, CD36, CD9, CDC6, CDC7, CDK5RAP3, CEP15, CTBP2, DBI, DDB2, DTL,
EFS, EPS8, ETV1, FABP4, FCN1, FXYD3, G0S2, GALNT3, GGCT, GINS2, GSTA4, GYG1, HCAR3, HMGA2, HNMT, IER3, IL17RB, IL1B, INSIG1, LHFPL6, LIG1, LY6D, MARCKS, MARCKSL1, MCM5,
MCM6, MMP1, MMP7, MYBL1, NCK1, NFATC3, NQO1, NREP, PAQR4, PDGFRA, PFKL, PID1, PLAT, PLAU, PLIN2, PLN, PLS3, POLD4, POLE2, PRIM1, PRSS3, PSMD4, RAP1GAP, RARRES2, REG1A,
REG3A, RFC2, RFTN1, RXYLT1, S100A11, S100A12, S100A7, SFN, SOX4, SPAG4, SPINK1, ST3GAL5, TM7SF2, TNFRSF21, TP53I3, TSPAN4, UBE2E3, VCAN
